# CPC015 A375 6H-phentolamine hydrochloride-10.0

Organism: Homo sapiens
Source: Enrichr library LINCS L1000 Chem Pert
Set type: genes differentially expressed after treatment with a drug or compound
Resource: https://clue.io/

Up-regulated or higher (37):
- AAK1 (AP2 associated kinase 1)
- ADGRB1 (adhesion G protein-coupled receptor B1)
- AHSA1 (activator of HSP90 ATPase activity 1)
- AHSG (alpha 2-HS glycoprotein)
- APOE (apolipoprotein E)
- ARFIP1 (ARF interacting protein 1)
- ARHGAP26 (Rho GTPase activating protein 26)
- BAHD1 (bromo adjacent homology domain containing 1)
- CEP83 (centrosomal protein 83)
- CRYGA (crystallin gamma A)
- CRYGB (crystallin gamma B)
- CRYGC (crystallin gamma C)
- CSNK1A1 (casein kinase 1 alpha 1)
- CYP1A2 (cytochrome P450 family 1 subfamily A member 2)
- DBI (diazepam binding inhibitor, acyl-CoA binding protein)
- DCAF8 (DDB1 and CUL4 associated factor 8)
- DDR2 (discoidin domain receptor tyrosine kinase 2)
- DDX4 (DEAD-box helicase 4)
- DEXI (Dexi homolog)
- DNTTIP2 (deoxynucleotidyltransferase terminal interacting protein 2)
- EIF1AX (eukaryotic translation initiation factor 1A X-linked)
- EPS8 (EGFR pathway substrate 8, signaling adaptor)
- FLT1 (fms related receptor tyrosine kinase 1)
- GAR1 (GAR1 ribonucleoprotein)
- GSDME (gasdermin E)
- H3C11 (H3 clustered histone 11)
- HNRNPH2 (heterogeneous nuclear ribonucleoprotein H2)
- HSPH1 (heat shock protein family H (Hsp110) member 1)
- IDE (insulin degrading enzyme)
- ITCH (itchy E3 ubiquitin protein ligase)
- MAPKBP1 (mitogen-activated protein kinase binding protein 1)
- OR10J1 (olfactory receptor family 10 subfamily J member 1)
- PEX1 (peroxisomal biogenesis factor 1)
- PMP22 (peripheral myelin protein 22)
- RNF34 (ring finger protein 34)
- VEGFD (vascular endothelial growth factor D)
- ZNF132 (zinc finger protein 132)

Down-regulated or lower (45):
- AAGAB (alpha and gamma adaptin binding protein)
- ANKRA2 (ankyrin repeat family A member 2)
- ASGR2 (asialoglycoprotein receptor 2)
- ATXN2 (ataxin 2)
- B3GALT1 (beta-1,3-galactosyltransferase 1)
- BBX (BBX high mobility group box domain containing)
- BCKDHB (branched chain keto acid dehydrogenase E1 subunit beta)
- BNC2 (basonuclin zinc finger protein 2)
- CALY (calcyon neuron specific vesicular protein)
- CD163 (CD163 molecule)
- COA1 (cytochrome c oxidase assembly factor 1)
- COPS8 (COP9 signalosome subunit 8)
- CRB1 (crumbs cell polarity complex component 1)
- DDX31 (DEAD-box helicase 31)
- EID1 (EP300 interacting inhibitor of differentiation 1)
- IFT122 (intraflagellar transport 122)
- IGF2R (insulin like growth factor 2 receptor)
- IGFALS (insulin like growth factor binding protein acid labile subunit)
- JAKMIP2 (janus kinase and microtubule interacting protein 2)
- KNG1 (kininogen 1)
- LIMCH1 (LIM and calponin homology domains 1)
- NRG1 (neuregulin 1)
- PLS3 (plastin 3)
- PLSCR2 (phospholipid scramblase 2)
- POLR1HASP (POLR1H antisense, pseudogene)
- PRKCI (protein kinase C iota)
- RACK1 (receptor for activated C kinase 1)
- SLC29A1 (solute carrier family 29 member 1 (Augustine blood group))
- SRC (SRC proto-oncogene, non-receptor tyrosine kinase)
- ULK2 (unc-51 like autophagy activating kinase 2)
- WASHC3 (WASH complex subunit 3)
- ZNF783 (zinc finger protein 783)
- ZNF787 (zinc finger protein 787)
- ZNF79 (zinc finger protein 79)
- ZNF839 (zinc finger protein 839)
- ZNF84 (zinc finger protein 84)
- ZNHIT1 (zinc finger HIT-type containing 1)
- ZNHIT2 (zinc finger HIT-type containing 2)
- ZNHIT3 (zinc finger HIT-type containing 3)
- ZNHIT6 (zinc finger HIT-type containing 6)
- ZP2 (zona pellucida glycoprotein 2)
- ZPBP (zona pellucida binding protein)
- ZRSR2 (zinc finger CCCH-type, RNA binding motif and serine/arginine rich 2)
- ZSCAN12 (zinc finger and SCAN domain containing 12)
- ZYX (zyxin)
